Organism: Homo sapiens
Source: Harmonizome dataset LINCS L1000 CMAP Signatures of Differentially Expressed Genes for Small Molecules
Set type: small molecule perturbation
Association: gene-small molecule associations by differential expression of gene following small molecule perturbation
Measurement: gene expression by L1000 assay

Increased expression (156):
HERPUD1, REEP1, FHL1, ARHGAP29, RWDD1, OAT, AGR2, ACSL3, VAMP3, AMIGO2, GPX3, EZR, SERPINE2, POLR2L, NEU1, MALL, TRD, SH3GLB2, SRPX, ADCY9, SYNM, DDX3Y, PEG10, ASMTL, HSBP1,
JPT1, PKIG, SMYD3, YPEL5, GNS, DMPK, IFI27, HES1, HMOX1, DNAJB1, STX7, RAB29, PRKACA, MEG3, NCOA3, SLC6A15, NFIB, G0S2, TKTL1, PLA2G15, NINL, HMGCS1, DSTN, TUFT1, LDB3,
MB, CCNG2, PSAP, TMEM41B, DUSP1, EIF1AY, INSIG1, TUBB3, DYNLT1, MLF1, NPTX2, ZNF331, PBXIP1, DNAJB9, GGPS1, RRAGC, TPD52L1, IGFBP5, FUCA1, PDLIM3, SLC1A1, MYO1D, ACAA1, TUBA4A, TUBB2A,
CES2, GPD1L, ZNF211, GCDH, TUBB2B, CALM1, SCGB2A2, SLC46A3, JUN, NOSIP, AKAP12, RHOB, NR4A2, PCSK1N, GSDMB, HOXC6, PFKFB3, TOB1, IQCK, TNNT1, NQO2, CDK19, MPZL1, MSMO1, IDI1,
NEB, SPINK2, VAT1, IFI6, CYB5R1, CXCL5, ITGA3, MVP, MAPT, SERPINA3, CDKN1C, FOSB, DES, RAD9A, DUSP5, CADM1, KCNJ16, TUBA1A, FGFR1, SLC25A4, HOOK2, RGS2, PRSS3, PEPD, OSTM1,
HIP1R, MT1X, SFN, SLC6A8, TSPAN1, GNA11, CDKN1A, RAB4A, AQP1, PLAAT4, CETN2, HECA, HSDL2, PTPN1, RBKS, EPHX1, 1060P11.3, ZSCAN18, ARMCX2, CSRP1, JAK1, DEPTOR, MCOLN1, TSPAN13, GOLM1,
AAMDC, EEF1A2, ALDOC, KDM3A, LIMA1, ZNF586

Decreased expression (151):
ACTN1, ACTR3, ADCY7, ADGRE5, ADNP, ALCAM, ALDH5A1, ALOX5AP, AP1S2, APOBEC3B, ARHGAP15, ARHGDIB, ARHGEF2, ATP8B4, AZU1, BAG2, BAZ1A, BCL11A, BDH1, BEX1, CCNA2, CD302, CD58, CDH11, CDKN1B,
CEBPD, CELF2, CES1, CHD7, CLIC1, CMAHP, COMT, CSK, CST7, CTSC, CTSG, CYB5R2, DDX21, DKK1, DUOX2, EIF5A, ELANE, ELF1, EMP3, EVI2A, EVI2B, FAR2, FBXO7, FGA, FHL2,
FXYD5, GBE1, GCLM, GLUL, GPX2, GSAP, GSTO1, HDGF, HDGFL3, HOXA10, IFITM2, IFITM3, IGFBP7, IGHM, IKBKE, INPP1, IRAK1, IRS2, ITGA4, ITGB2, KEAP1, LARP4B, LAT2, LGR5, LMNB1,
LMO2, LPL, MBP, MCTP1, MGST2, MNDA, MYC, NMI, NOP16, NREP, NSMAF, NUCKS1, NUP62, OBSL1, ORM1, P4HTM, PIR, PLAC8, PLEK, PLK1, PODXL, PON2, PPP2R5E, PRPS2, PRTN3,
PTPN6, PTPRC, PTPRN2, PUDP, RCN1, RGS4, RGS5, RNASE2, RPL27A, RPL37A, RPL38, RPS11, RRS1, S100P, SEH1L, SELENOP, SENP6, SERPINA1, SINHCAF, SLC35F2, SLC39A8, SLC43A1, SLC43A3, SLC5A6, SLC7A1,
SMC1A, SNRPE, SORBS3, SORD, SPINK1, SPRY2, STAT6, STS, TCERG1, TEX10, TF, TKT, TLCD3A, TLK1, TLR4, TNS3, TXN, TYMS, UBE2E3, USP7, WIPF1, WSB2, XPOT, YWHAE, ZEB2,
ZMIZ1

Set: BRD-A19037878_trichostatin A_SKM1_6.0_h_10.0_um
